Organism: Homo sapiens
Source: Enrichr library LINCS L1000 Chem Pert
Set type: genes differentially expressed after treatment with a drug or compound
Resource: https://clue.io/

Up-regulated or higher (62):
CTBS QTGAL NDUFS3 ZNF83 MLLT10 CLDN7 PTPRJ HTR2C GINS1 LOC644450 DLEC1 PTPRC CDH17 GNL3L POU3F2 LILRB3 CUL9 IL17RC CMC2 CEP135 NRG1 FZD1 ARTN ADM BIRC3
INF2 KAZN ANK2 KIRREL1 ATP2A3 NFX1 GLUL KAZALD1 LMO4 CTRB2 CEACAM5 FBXW10B BBS7 CHKB COCH HDC NPRL3 ZNF287 NRF1 ZNF821 MAP2K7 CELF2 BRAP KRT31 ACAN
ATRX CFAP298 LAMP1 CLINT1 IL22RA1 BAHCC1 EPS15 ENTPD4 XPNPEP2 BCL6 HNRNPA3 BCL2L13

Down-regulated or lower (91):
SYTL2 ATF5 KAT8 CEP57 PSME1 LGALS8 CEP170 CNIH1 ATF4 PRPF18 PHGDH AMPH DNAH3 COL4A1 MBNL1 TEX41 COPZ1 CUL4B PDHX ITGB2 GATA3 UBE2J1 ARPC2 DHX29 DOCK6
CEP68 DDR1 LRP10 MIA2 DNMT1 NFKBIA ACAA2 ATP2B2 ENO1 CASP1 CUL5 DBP ODR4 ABL1 GOSR2 CLU GRK3 DNAJC15 NRIP1 ITCH SFRP1 COQ8A RFX5 PPIL2 GALE
LINC00574 NHLRC2 ASCC3 SYT11 CDC16 MMP2 CNOT8 CD59 ABHD4 KDELR2 FOS AFF3 DKK3 CBR3 ASIC2 P4HA2 EPOR SOX11 KYAT3 TMEM268 RBM48 CYLD TMCO1 PCLAF ASAP3
CEP76 GATA2 RTRAF GDI2 CAT CYP4A11 SYT1 FSD1 CRTAP ASPN CAMSAP2 TRIB1 EI24 PLEKHM1 PLSCR1 ENSA

Gene set: CPC019 HCC515 6H-cam-9-021 brd-k05563014-10.0
